# LRRC40

Organism: Homo sapiens
Source: Harmonizome dataset CM4AI KOLF21J CRISPRi Gene Perturbation Atlas
Set type: gene perturbation
Association: gene-gene perturbation associations by differential expression of gene A following perturbation of gene B
Measurement: gene expression by RNA-seq

leucine rich repeat containing 40.  (NCBI Entrez Gene Database, 55631)

Increased expression (264):
PRR18, PAX7, ZNF804A, EIF3CL, OR1L8, IQCF1, OR56A3, SLCO1C1, RIMBP2, NLRC3, POU5F1, GLB1L, GLUD2, OR2A42, TSGA13, MUC1, GOLGA6C, KLHL6, OVCH1, PCDHAC2, MEIS1, TBX20, WNT4, GOLGA8H, POU3F4,
EIF4E1B, STING1, PHOX2A, DDX43, SERF1A, ITGBL1, ACR, NANOS2, MS4A6E, GPR162, MS4A4E, RASL10A, ZNF285, NYAP2, TNRC6C, POSTN, TMPRSS11F, SCGN, SIX6, TIMM22, GPR75, SLC26A9, TXNDC2, ARHGAP36, LRG1,
OLFM4, RPE65, GIMAP4, FAM221B, ADAMTSL5, GNAT3, CRB1, EDDM3A, DSG3, KCNJ9, FGL2, ATG9B, GSTM5, PKP1, SOX18, TNFSF15, SH2D7, SH2D6, GJB1, LRRC55, KCNE1, ARHGDIB, LOC124906892, MYH8, SPRR2F,
JADE3, TAF9B, SLC2A7, SLC1A7, HSPA6, FCMR, GATA3, OR7D2, MS4A3, PNLIPRP1, CD300LF, GRAMD1B, TEKTL1, SPEGNB, DUSP13B, C17orf114, GSTT4, DYNLT4, CABCOCO1, EPOP, CFAP65, C3AR1, ROPN1B, RNF183, ZNF358,
ABCB11, LRIT3, TMEM235, C10orf67, CBLN3, FCER2, LIX1, ITK, PCDHB10, RRAGC, OAS1, NKX2-4, TLR6, PDE1B, MIA, ASIC3, COX8C, PNPLA1, FMR1NB, PTH, TACR2, NR0B1, CFAP45, SLAMF6, TSPO,
SH3TC2, ACTL10, TTLL2, FGF16, GP1BB, LRRC46, ZSCAN4, GAB4, MGRN1, OPRK1, TESPA1, HCRT, AQP9, CRYBB3, KAZALD1, FBXO39, TTBK1, DAND5, FADS6, ABCA13, PRSS57, FCN1, CLPP, ERMN, SPAG11A,
PMP2, EBLN1, PYHIN1, SLC32A1, RPL3, SPATA3, ABLIM3, OTP, LMX1B, LMX1A, PPP1R27, CLEC18B, PLA2G5, RALBP1, VMO1, OR52N4, ITGAX, GPR61, B4GALNT2, CD52, CDH19, APOC2, TEKT2, ANKS4B, PCDHA13,
HK3, ITGA10, CEL, CRYBA1, TH, ITGA8, OC90, SLC10A4, STAP1, DDX53, FAM161B, PRSS21, DSPP, GALP, ISLR2, NEUROD4, MROH2A, GAD2, ETV2, S100A5, WNT8B, ACOT12, MPO, MYO1G, CPLX1,
FABP12, THSD1, GRP, CYP27B1, ZNF396, OXER1, TMPRSS15, LHB, TGM6, APOL3, SDSL, TRAF3IP3, ASAH2, PPM1N, PCDHB5, ACOT8, PSIP1, GALNT16, GCSH, SRSF3, MAP7D1, PDE10A, ABI3, ADGRD1, ZFP92,
PLAC1, TRAPPC6A, TRAF3IP2, AURKAIP1, SERTAD4, WFIKKN1, ATP5F1C, S100A10, UCHL1, PIK3R2, SLIT1, OXR1, SNRPC, RFX7, PRLR, CRB3, NPM3, ADISSP, RBIS, ADAM15, YWHAQ, SNRPF, CCDC33, MTMR8, LPP,
ZBTB3, PLA2G15, FAM162A, ADARB1, ZDHHC6, RPL17, UCKL1, ID2, POLR2M, THNSL2, DGKD, NDUFAF2, GMPS, YARS2

Decreased expression (112):
FAM229A CSMD3 CIPC BEND6 IRAK2 GARIN2 GABRG1 WWC1 IFIT5 ANO7 USP28 UNC13C TRPC6 ARHGEF4 SPOCD1 MSL1 TRIB3 MFAP5 FBXW8 PTGER4 SPTBN5 SLC39A4 ASCL2 CFAP70 FA2H
ANKRD42-DT SPMIP3 TMEM238L PCNX2 GGTA1 FMO3 ARMC8 TAF13 OR10AG1 UBXN7 SCRT2 HPR CRLF2 TUBA3D FOXD1 DNMT3B HRH4 EXOC1L TMEM248 C22orf42 ZMYND15 ZNF471 CD53 NEK2 RIMS1
DCLK3 DRD2 ERICH6 RAB40A LCT AQP7 LDAH TSLP CCDC175 FAHD2A SLC34A2 OR14A16 USP32 GPRIN2 MMP3 SPDYE5 SLC22A8 CDNF CATSPERQ HELLS CYFIP1 PPARG CDK17 NUCKS1 SERP2
ANKRD46 PCLO CYB561D1 CAMK1G ATG4B RHBDL3 ARL4C SYNPR SPACA6 NSG1 LRAT TTYH2 MRI1 DNAJB5 HAUS4 PAPOLA ICOSLG ZNF841 PNN NBPF12 GBF1 WWOX EPOR SLC5A10 ZNF292
AGAP3 OR2B6 RAB5C SPMIP4 ARSI H3C4 ACP4 LYNX1 SCUBE2 TMPRSS11D B3GNT3 ZNF652
